Organism: Homo sapiens
Source: Enrichr library LINCS L1000 Chem Pert
Set type: genes differentially expressed after treatment with a drug or compound
Resource: https://clue.io/

Up-regulated or higher (16):
- LDLR (low density lipoprotein receptor)
- TIPARP (TCDD inducible poly(ADP-ribose) polymerase)
- H1-0 (H1.0 linker histone)
- SATB1 (SATB homeobox 1)
- NPRL2 (NPR2 like, GATOR1 complex subunit)
- SOCS2 (suppressor of cytokine signaling 2)
- STAP2 (signal transducing adaptor family member 2)
- NR1H2 (nuclear receptor subfamily 1 group H member 2)
- EPHX1 (epoxide hydrolase 1)
- MAGEA6 (MAGE family member A6)
- GPC3 (glypican 3)
- MAGEA3 (MAGE family member A3)
- ESRP1 (epithelial splicing regulatory protein 1)
- EMP2 (epithelial membrane protein 2)
- MBP (myelin basic protein)
- LAPTM4B (lysosomal protein transmembrane 4 beta)

Down-regulated or lower (64):
ABCA8, AKAP12, AKR1C3, ALDH1A1, ALDH1A3, ANXA1, APOD, AQP1, ATP1A2, CA2, CCL2, CCN1, CCND2, CD24, CDKN1A, CHRDL1, CPA3, CXCL5, CYTL1, DAB2, DTL, DUSP6, EGR1, FHL1, FHL2,
FXYD5, GPM6B, GRIA2, IL17RB, ITM2A, KCNJ16, KRT17, KRT6B, LMOD1, LTF, MAOB, MFAP5, MGP, MMP1, MPO, NFIB, OLFM4, PCLAF, PCNA, PDGFC, PDLIM3, PTGDS, PTX3, RARRES1, SCGB2A2,
SCRG1, SNAP25, SOX9, SRGN, TCF4, TCN1, TFAP2B, TGFBR2, TMEM47, TNFRSF12A, TPSAB1, TPSB2, TSPAN7, XIST

Gene set: LJP005 SKBR3 3H-WH-4-025-10
